# imatinib DB00619 human GSE19567 sample 2527

Organism: Homo sapiens
Source: Enrichr library Drug Perturbations from GEO
Set type: genes differentially expressed after treatment with a drug or compound
Resource: http://www.ncbi.nlm.nih.gov/geo/

Up-regulated or higher (256):
ADA ADD2 ADI1 ADSL ALAS2 ALOX5 AMMECR1 ANP32A ANP32B APOC1 APOE ARMCX6 ASAH1 ASH2L ASRGL1 ATP5F1A ATP5F1E ATP5IF1 ATP6V1F BEX4 BLVRB BNIP3L BPGM C11orf21 CARHSP1
CAT CAV2 CCND3 CD63 CDKN1C CHST2 CITED2 CLTC COL18A1 CPOX CROCCP2 CSTB CTNNB1 CTSE CTSL CYP3A5 DAZAP2 DGCR6L DHFR DLK1 DMXL1 DNAJC9 DUT DYNC1I2 EEF1A1
EEF1A1P9 EEF1G EFEMP1 EID1 EIF2AK1 EIF3F EIF4A2 EPM2AIP1 ERMAP FAU FAXDC2 FBXO9 FECH FEZ1 FTH1 FTH1P5 FTL GABARAP GLB1 GLRX5 GMNN GNAS GSTP1 GTF2IP1 GUK1
GYPA GYPB GYPC GYPE H3P6 HBA1 HBB HBBP1 HBD HBE1 HBG2 HBQ1 HBZ HEPH HERC2 HERC2P9 HMBS HMGN2 HMGN3 HNRNPA1 HSP90AA1 HSPA1A HSPA8 HSPB1 ICAM4
IQGAP2 JARID2 KAT2B KEL KHDC4 KLF1 KLF10 LASP1 LBH LGR4 LMO2 LOC100129361 LOC728825 MAN2A2 MEA1 MGST3 MORF4L1 MPC2 MTCH1 MYH10 MYL4 MYL6 NACA NARF NBAS
NBPF10 NBPF15 NCOA4 NDUFB1 NFE2 NPL NUSAP1 OAT OSBPL9 PBX1 PCLAF PCNA PDCD4 PFDN5 PI4KA PI4KAP2 PLCXD1 PNISR PODXL PPOX PRAME PRG2 PRKAR2B PSAP PSMC1
PSME1 QARS RELN RESF1 RHAG RHCE RHD RNASE1 RPA2 RPL10A RPL13A RPL13AP6 RPL18 RPL19 RPL23A RPL29 RPL31 RPL36A RPL37 RPL41 RPLP0 RPLP0P6 RPLP1 RPN2 RPS13
RPS15 RPS15A RPS25 RPS27 RPS27A RPS27L RPS4X RPS5 RRM2 RSRP1 RTL8C SARAF SAT1 SCPEP1 SDCBP SEC61B SELENOP SEPTIN5 SERPINF1 SH3BGRL SLC25A37 SLC2A1 SLC30A1 SLC35E2B SLC39A8
SLC4A1 SNX3 SOD1 SORD SPARC SPTA1 SQLE SRP14 SRSF5 STAM SUMO2 SUMO3 TALDO1 TAX1BP3 TCEAL9 TCF4 TESC TFRC TJP2 TM9SF3 TMEM131 TMEM14B TMEM59 TMOD1 TMT1A
TNNI3 TOR3A TP53BP2 TPT1 TRIB2 TRMT5 TSC22D1 TSPAN13 TSPYL4 TST TUBA1A TUBA1B TUBA1C TUBAL3 TUBB6 TUFT1 TXNIP TXNL1 UBB UCP2 UQCR10 UQCRB UROD VPS28 XIST
XK YPEL5 YWHAH YWHAQ ZNF273 ZWINT

Down-regulated or lower (344):
AARS1, ACTB, ACTG1, ACTN4, AGPAT5, AHCY, ALDOA, ALG8, AMD1, AMIGO2, ANXA1, ANXA3, ARL4A, ARL8B, ARPC5L, ASNS, ASS1, ATF4, ATIC, ATP5F1B, ATP5MC3, ATP5MJ, ATP5PB, ATP6V0B, BHLHE40,
BOLA2, C1QBP, C9orf78, CAB39, CAP1, CARS1, CBFB, CCDC59, CCNB1IP1, CCND2, CCNG1, CCNI, CCT4, CCT5, CCT6A, CCT7, CCT8, CD24, CD33, CD69, CEBPB, CELF2, CHCHD2, CKS1B, CLIC1,
CMTM6, CNBP, COCH, COX5A, CSNK2B, CTH, CTSC, CTSH, CYCS, DBF4, DDIT3, DDIT4, DDX10, DDX21, DDX39A, DDX5, DHX15, DLD, DNAJC12, DNAJC2, DPM1, ECHS1, EDF1, EEF1B2, EEF1D,
EEF2, EGR1, EIF1, EIF2S2, EIF2S3, EIF3A, EIF3CL, EIF3D, EIF3G, EIF3I, EIF3J, EIF3M, EIF4A1, EIF4EBP1, EIF4H, ELOVL5, ENO1, ENOPH1, ERH, ESYT1, ETFA, EZH2, FADS1, FAM216A, FBL,
FH, FNTA, FXYD5, GAGE12C, GAGE12E, GAGE12I, GAGE3, GAGE5, GAGE8, GAPDH, GARS1, GCSHP5, GDF15, GGCT, GHITM, GLRX2, GLUL, GOLPH3, GPI, GSPT1, GTF2A2, H1-2, H2AC19, H2AC6, H2AZ1,
H2BC12, H2BC12L, H2BC5, H2BC6, H2BC7, H2BC9, H3-3B, HADHB, HAX1, HERPUD1, HHEX, HINT1, HNRNPA2B1, HNRNPAB, HSD17B12, HSP90AB1, HSPA14, HSPA5, HSPA9, HSPD1, IARS1, IDH1, IER2, IFITM1, IFITM2,
IFITM3, IMP3, IRAK1, KARS1, KRT18, LAPTM4B, LAPTM5, LDHA, LDHB, LONP1, LRPPRC, LRRC47, LRRC59, LRRC8D, LSM8, LYN, LYPLA1, MAK16, MAPK6, MARS1, MAT2A, MCTS1, MDH1, MDH2, MIF,
MKNK2, MRPL15, MRPL3, MRPS17, MRPS30, MRPS35, MSN, MTHFD2, MTIF2, MYB, MYC, MYL12B, NARS1, NAV2, NDUFAB1, NDUFAF4, NDUFC2, NDUFS6, NET1, NFE2L2, NHP2, NIBAN1, NIP7, NME1, NME1-NME2,
NMU, NOC3L, NOL7, NOLC1, NPM1, NQO2, NSA2, NT5C2, NUCLEOLIN, NUP107, ODC1, OLA1, PABPC1, PAICS, PBK, PFN1, PGAM1, PGD, PGK1, PHB1, PHB2, PHGDH, PIM1, PNMA8A, POLR2G,
POLR2H, POP7, PPA1, PPID, PPIH, PPP1CC, PPP2CA, PRDX1, PRDX4, PRDX6, PRKCB, PRMT1, PSMA6, PSPH, PTBP1, PTGES3, PTMA, PTMAP5, PTP4A2, RAB11FIP1, RAB27A, RAC1, RAN, RAP1B, RBM15,
RBMX, RCN1, RCOR1, REXO2, RHOG, RLIM, RPL10, RPL26, RPL6, RPS2, RPS29, RSL24D1, RUVBL2, S100A11, SAMSN1, SARS1, SCD, SDF2L1, SEH1L, SET, SETP4, SFPQ, SHMT2, SINHCAF, SLC25A5,
SLC2A3, SLC38A2, SLC39A14, SLC3A2, SLC7A5, SLIRP, SMNDC1, SMYD3, SNRPA, SNRPA1, SNRPB, SNRPD2, SNRPD3, SNRPF, SNRPG, SNU13, SOCS2, SPCS1, SRP9, SRSF3, SSB, SSBP1, STRAP, SYNGR3, TAF9,
TARS1, TBPL1, TCEA1, TES, TFB2M, TIMM13, TKT, TMED2, TMED5, TMSB10, TMSB4X, TOMM20, TRA2B, TRIAP1, TRIB3, TUFM, TXN, UAP1, UBA2, UBE2E1, UBE2N, UGP2, UQCR11, UQCRFS1, UQCRH,
UTP11, UTP6, VAPA, VDAC1, VDAC2, VIM, WARS1, WDR12, XBP1, XPOT, YARS1, YBX1, YBX3, YRDC, YTHDF2, ZMPSTE24, ZNF146, ZNF593, ZNF706

Study: GSE19567
